Set: Ssfa2 Deficiency mouse GSE13585 sample 593
Species: Mus musculus
Database: Enrichr library Gene Perturbations from GEO
Study: GSE13585
Set type: genes differentially expressed after knockdown, knockout, mutation or overexpression of the named gene
Resource: http://www.ncbi.nlm.nih.gov/geo/

Up-regulated or higher (292):
3930401B19Rik, A130040M12Rik, Acad11, Acadl, Acadm, Acot13, Acsl1, Acsm3, Acta1, Actg1, Adhfe1, Adipoq, Adtrp, Ahcyl1, Ak2, Alb, Aldh6a1, Alkbh7, Amy1, Apoe, Atp1a2, Atp2a1, Atp5mj, Atp5mk, BB144871,
BC094435, Bcl6, Bnip3, C3, Ca3, Cbr1, Ccl8, Ccni, Cd81, Cdkn1a, Cebpa, Cep20, Ces1d, Ces1f, Cfd, Chchd2, Chkb, Cidec, Coq8a, Crip2, Crls1, Csrp2, Cst3, Cyb5a, Cyc1,
Cyp2e1, Dbt, Dcn, Ddt, Depp1, Dgat1, Dgat2, Dio2, Dnajb9, Dram2, Echs1, Eci1, Eef1a1, Eef1b2, Egr1, Ehhadh, Eif3f, Eif3i, Eif4a2, Entpd4, Ephx2, Errfi1, Etfa, Etfb, Fam117a,
Fau, Fcgrt, Fdft1, Ffar4, Fmo1, Fos, G0s2, Gadd45g, Glrx5, Glud1, Glul, Gm10221, Gm10268, Gm10269, Gm10335, Gm10709, Gm12191, Gm12508, Gm16409, Gm3150, Gm5617, Gm5805, Gm6402, Gmpr, Gnas,
Gng5, Gnpat, Gpam, Gpat4, Gpx3, Gpx8, Grina, Gsn, Gstt2, Gstz1, Hadh, Hagh, Hexa, Hibadh, Higd1c, Hmgn1, Hsd11b1, Hsd17b10, Ifi27, Ifi27l2a, Impdh1, Irf4, Ivd, Ivns1abp, Ldhb,
LOC100044627, LOC100048552, LOC100503055, LOC100505088, LOC630855, Lpl, Lrg1, Lum, Macrod1, Mat2a, Mcrip2, Mgst1, Mpnd, Mrpl34, Mrps18a, Msrb1, Mt1, Psap, Mtmr14, Mup7, Myl2, Mylpf, Naca, Ndrg2, Ndufa13,
Ndufa5, Ndufa7, Ndufb10, Ndufb11, Ndufb9, Ndufc2, Ndufs7, Nme2, Noct, Nop10, Nr4a1, Pabpc1, Pam16, Pck1, Pde3b, Pdk2, Pdk4, Pgls, Phb2, Picalm, Plaat3, Plbd1, Pnp, Pnp2, Polr2i,
Polr2k, Pon3, Ppa1, Ppm1m, Prdx5, Prkar2b, Psma6, Psme1, Ptms, Pttg1, Pxmp2, Rab34, Rasd1, Retn, Retnla, Rgcc, Rgs2, Rnaset2b, Rnf125, Rpl10, Rpl10a, Rpl11, Rpl12, Rpl13, Rpl13a,
Rpl14, Rpl15, Rpl17-ps10, Rpl17-ps9, Rpl18, Rpl18a, Rpl19, Rpl21, Rpl22, Rpl23, Rpl23a, Rpl24, Rpl26, Rpl27, Rpl27a, Rpl28, Rpl3, Rpl31-ps12, Rpl31-ps17, Rpl32, Rpl34, Rpl35, Rpl35a, Rpl36, Rpl36a,
Rpl37a, Rpl37rt, Rpl38, Rpl4, Rpl5, Rpl7, Rpl7a, Rpl8, Rpl9, Rplp0, Rplp1, Rplp2, Rps10, Rps11, Rps12, Rps13, Rps14, Rps15, Rps15a, Rps16-ps2, Rps17, Rps18, Rps18-ps6, Rps20, Rps21,
Rps23, Rps25, Rps26, Rps27a, Rps27rt, Rps28, Rps29, Rps3, Rps3a1, Rps4x, Rps5, Rps6-ps4, Rps7, Rps8, Rpsa, S100a1, S100a13, Scarb2, Selenbp1, Serping1, Sh3pxd2a, Slc27a2, Slc36a2, Slc4a4, Smpdl3a,
Snhg6, Snhg8, Snrk, Snrpd2, Srsf5, Sucla2, Tcn2, Tmt1a, Tob1, Tomm20, Trf, Tspo, Uba52, Use1, Wdr6, Ypel3, Zfyve21

Down-regulated or lower (308):
3000002C10Rik, A530053G22Rik, Acaca, Acacb, Acly, Acot11, Acsl5, Acss2, Actb, Acyp2, Adipor2, Adrb3, Afg1l, Agl, Agpat2, AI844685, Alas1, Aldh1a7, Aldoa, Ampd3, Anapc13, Ank, Anxa2, Anxa5, Aoc3,
Ap3s1, Aplnr, Apol6, Aqp1, Arxes2, Aspa, Atf5, Atp5f1a, Atp5f1b, Atp5mc3, Atp5pb, Atp6v0c, B2m, Bbln, Bhlhe40, Bkgd, Bola3, Calm1, Capn2, Capns1, Cat, Cav1, Cav2, Cavin2, Ccdc3,
Ccdc80, Ccser2, Cd164, Cd59a, Cdc42, Chchd10, Chmp4b, Chpt1, Cish, Clic5, Clybl, Coa5, Comt, Cops9, Cox19, Cox5a, Cox6a1, Cox6b1, Cox7a2, Cox8a, Cpt2, Cryab, Csde1, Ctnnb1, Ctsb,
Ctsd, Cyb5b, Dbi, Dennd5a, Deptor, Derl1, Dlat, Dusp1, Ech1, Echdc1, Egln1, Eif4e3, Eif4ebp1, Eif5, Elovl6, Emc2, Eno1b, Epas1, Epb41l2, Fabp3, Fabp4, Fads3, Fasn, Fh1, Fhl1,
Fkbp1a, Fth1, Ftl2-ps, G6pdx, Gapdh, Gas1, Gbe1, Gcsh, Ghitm, Gja1, Cycs, Gm10293, Gm13363, Gm13430, GM19558, GM20253, GM3601, Gm4076, Gpd1, Gpd2, Gpi1, Gpx1, Gpx4, Grb14, Gstp1,
H1f2, H2bc22, H2bc4, H4c3, Hadha, Hadhb, Hba-a2, Hbb-b1, Hcfc1r1, Hk2, Hmgcs1, Hp, Hspa1b, Hspd1, Idh1, Idh3a, Idh3g, Il2, Immt, Iscu, Itih5, Itm2b, Jun, Kng1, Lactb2,
Lamtor1, Ldha, Lep, Lgals1, LOC100505173, Lpin1, Mdfic, Mdh1, Mdh2, Mecr, Mff, Mid1ip1, Mknk2, Mlxipl, Mmd, Morf4l1-ps1, Mpc1, Mpc2, Mrps6, Mtch2, Myadm, Myl12a, Myl6, Nckap1, Ndn,
Ndufa9, Ndufb7, Ndufc1, Ndufs1, Ndufs2, Ndufs5, Ndufv1, Neat1, Npr3, Nsdhl, Nudt18, Nudt4, Oaz1, Ogdh, Orm1, Otop1, Parm1, Pcca, Pdha1, Pdhb, Pebp1, Pfkl, Pgam1, Pgd, Pgk1,
Phlda1, Phlda3, Pink1, Pkm, Plin2, Plin4, Pltp, Pmepa1, Pmpcb, Pnpla3, Pomp, Pparg, Ppdpf, Ppia, Ppp1cb, Ppp1r3b, Ppp2r5a, Prdx1, Prdx3, Prelp, Prnp, Prpf19, Psma2, Psma3, Psmb7,
Psmc2, Psmd12, Psmd14, Psmd6, Psmd8, Ptgds, Ptger3, Ptp4a1, Pygl, Rab9, Rarres2, Rasl12, Rgs5, Rhoq, Rmdn3, Rps4l, Rsph3b, Rsrp1, S100a10, S100a11, S100b, Sbk1, Cd36, Scd1, Scd2,
Sdha, Selenof, Selenop, Selenow, Serpinh1, Slc16a1, Slc1a5, Slc25a1, Slc25a3, Slc25a35, Slc25a39, Slc25a4, Slc25a5, Slc2a4, Slc2a5, Slc38a10, Smdt1, Snx17, Sorbs1, Sowahc, Sparc, Sparcl1, Sptan1, Sptbn1, Sqstm1,
Srebf1, Suclg1, Sumo1, Taldo1, Me1, Tecr, Tgtp1, Thrsp, Timm17a, Tkt, Tma7, Tmem120b, Tmem45b, Tmsb4x, Trappc8, Trp53inp2, Tspan12, Tuba1a, Tuba1b, Tubb2a, Ubb-ps, Ubc, Ucp1, Ugp2, Uqcc2,
Uqcrc1, Uqcrc2, Vcp, Vdac1, Vim, Vti1b, Ywhab, Ywhag
